Organism: Homo sapiens
Source: Harmonizome dataset Tahoe Therapeutics Tahoe 100M Perturbation Atlas
Set type: drug perturbation
Association: gene-drug perturbation associations by differential expression of gene following drug perturbation
Measurement: gene expression by RNA-seq

Increased expression (100):
AKAP12, RAD51B, PDE4D, GRAMD1B, ITPR2, THSD4, ERRFI1, TRIO, GBE1, EXOC4, PDE10A, TAS2R14, TANC2, AGAP1, TXNRD1, KCNMA1, ANKRD36, DOCK5, ATXN1, SMAD3, EEF1A1, PTK2, MACF1, RERE, ERO1A,
PPFIBP1, PYGL, IMMP2L, FMNL2, SEMA3C, ITGB1, DENND5B, MTHFD1L, ANO6, PHLDB2, WWOX, PRELID2, SCD, ERC1, AFF3, OSMR, PRKCE, PTPRN2, SMYD3, ZBTB20, STAT1, SNRNP200, MBD5, PUM2, ATP11A,
JMJD1C, SUPT3H, MYH9, CTTN, TBC1D5, LOXL2, EML4, CAMTA1, BABAM2, EHBP1, PFKP, DYNC1H1, ATP13A3, MDM2, HIVEP2, IGF1R, EIF4G3, FER, RIMS2, UBR4, KIAA1328, CCDC91, HSPA8, RABGAP1L, SHB,
DDX17, SENP6, SPTBN1, SCAF8, PITPNC1, CSGALNACT1, NHS, ETV6, FAM13A, TBC1D22A, ITGA2, RASA2, SHANK2, NCOA7, CEP250, KDM2A, RNF213, TRIP12, TPM3, KDM7A, UBR5, MDGA2, DST, AHNAK, SNX9

Decreased expression (100):
- GAPDH (glyceraldehyde-3-phosphate dehydrogenase)
- PABPC1 (poly(A) binding protein cytoplasmic 1)
- PTMA (prothymosin alpha)
- VIM (vimentin)
- TMSB10 (thymosin beta 10)
- HSP90AB1 (heat shock protein 90 alpha family class B member 1)
- TPI1 (triosephosphate isomerase 1)
- RPLP0 (ribosomal protein lateral stalk subunit P0)
- RPS8 (ribosomal protein S8)
- TFPI2 (tissue factor pathway inhibitor 2)
- HSP90B1 (heat shock protein 90 beta family member 1)
- PFN1 (profilin 1)
- RPS21 (ribosomal protein S21)
- RPL23 (ribosomal protein L23)
- RPL12 (ribosomal protein L12)
- RPL37 (ribosomal protein L37)
- EIF1 (eukaryotic translation initiation factor 1)
- RPLP1 (ribosomal protein lateral stalk subunit P1)
- HSPA5 (heat shock protein family A (Hsp70) member 5)
- RPL26 (ribosomal protein L26)
- EGR1 (early growth response 1)
- RPL19 (ribosomal protein L19)
- HSP90AA1 (heat shock protein 90 alpha family class A member 1)
- KTN1 (kinectin 1)
- RPL8 (ribosomal protein L8)
- RPS15 (ribosomal protein S15)
- RPS6 (ribosomal protein S6)
- TUBA1B (tubulin alpha 1b)
- RPS27 (ribosomal protein S27)
- RACK1 (receptor for activated C kinase 1)
- RPS29 (ribosomal protein S29)
- RPL35A (ribosomal protein L35a)
- MYL12B (myosin light chain 12B)
- HSPD1 (heat shock protein family D (Hsp60) member 1)
- TOP2A (DNA topoisomerase II alpha)
- RPS3 (ribosomal protein S3)
- RPS25 (ribosomal protein S25)
- RPS10 (ribosomal protein S10)
- TAX1BP1 (Tax1 binding protein 1)
- CSDE1 (cold shock domain containing E1)
- VDAC1 (voltage dependent anion channel 1)
- HMGA1 (high mobility group AT-hook 1)
- RPL32 (ribosomal protein L32)
- NUCKS1 (nuclear casein kinase and cyclin dependent kinase substrate 1)
- LDHB (lactate dehydrogenase B)
- FTL (ferritin light chain)
- UBC (ubiquitin C)
- YBX1 (Y-box binding protein 1)
- RPLP2 (ribosomal protein lateral stalk subunit P2)
- RPL37A (ribosomal protein L37a)
- RPL11 (ribosomal protein L11)
- PSMA7 (proteasome 20S subunit alpha 7)
- MT2A (metallothionein 2A)
- RPL31 (ribosomal protein L31)
- NAP1L1 (nucleosome assembly protein 1 like 1)
- EIF4A1 (eukaryotic translation initiation factor 4A1)
- RPS19 (ribosomal protein S19)
- RPS27A (ribosomal protein S27a)
- RPL28 (ribosomal protein L28)
- RPL5 (ribosomal protein L5)
- ACTR2 (actin related protein 2)
- RPL35 (ribosomal protein L35)
- S100A10 (S100 calcium binding protein A10)
- RPS14 (ribosomal protein S14)
- DNAJA1 (DnaJ heat shock protein family (Hsp40) member A1)
- RPS13 (ribosomal protein S13)
- CCT4 (chaperonin containing TCP1 subunit 4)
- RPS12 (ribosomal protein S12)
- TPM2 (tropomyosin 2)
- ATP5F1E (ATP synthase F1 subunit epsilon)
- CBX3 (chromobox 3)
- RPL18 (ribosomal protein L18)
- RPS17 (ribosomal protein S17)
- RPS23 (ribosomal protein S23)
- RPL9 (ribosomal protein L9)
- PRRC2C (proline rich coiled-coil 2C)
- RPS4X (ribosomal protein S4 X-linked)
- PCBP2 (poly(rC) binding protein 2)
- NFAT5 (nuclear factor of activated T cells 5)
- RPL34 (ribosomal protein L34)
- PDIA4 (protein disulfide isomerase family A member 4)
- AHCYL1 (adenosylhomocysteinase like 1)
- CAPZA1 (capping actin protein of muscle Z-line subunit alpha 1)
- RPL17-C18orf32 (RPL17-C18orf32 readthrough)
- KRT18 (keratin 18)
- RPS16 (ribosomal protein S16)
- RPL27A (ribosomal protein L27a)
- SEPTIN7 (septin 7)
- ARL6IP1 (ARL6 interacting reticulophagy regulator 1)
- PHIP (PHIP subunit of CUL4-Ring ligase complex)
- TMBIM6 (transmembrane BAX inhibitor motif containing 6)
- S100A6 (S100 calcium binding protein A6)
- GSTP1 (glutathione S-transferase pi 1)
- RPL36A (ribosomal protein L36a)
- OAZ1 (ornithine decarboxylase antizyme 1)
- CCNI (cyclin I)
- SMC4 (structural maintenance of chromosomes 4)
- RPL7A (ribosomal protein L7a)
- EIF5B (eukaryotic translation initiation factor 5B)
- KPNB1 (karyopherin subunit beta 1)

Gene set: Tirabrutinib_NCI-H23
Tirabrutinib perturbation in NCI-H23 cell line (Tahoe Therapeutics)
